Organism: Homo sapiens
Source: Harmonizome dataset Carcinogenome Chemical Perturbation Carcinogenicity Signatures
Set type: small molecule perturbation
Association: gene-small molecule perturbation associations by differential expression of gene following small molecule perturbation
Measurement: gene expression by L1000 assay

Increased expression (11):
ADRB2, SPAG4, CASP2, KIF5C, ANO10, CENPE, PDIA5, SESN1, VKORC1, ZNF638, RBBP5

Decreased expression (16):
CYCS CDC20 LYPLA1 ADH5 CANT1 PIK3C2B THAP11 LAP3 STXBP2 PCCB MRPL15 CCNB1 KDM3A OAS2 STAT1 KIFBP

Set: CRCGN015_MCF10A.WT.HP_24H:K24
tris(2-chloroethyl) phosphate 11.14 um perturbation at 24 h in MCF10A.WT.HP (Carcinogenome)
